Organism: Homo sapiens
Source: Enrichr library LINCS L1000 Chem Pert
Set type: genes differentially expressed after treatment with a drug or compound
Resource: https://clue.io/

Up-regulated or higher (46):
ABCB6, ABI2, ACVR1, ADCY2, ADSS2, ALX3, APBB2, ATP9B, ATXN10, BCKDK, BIRC3, C5, CAPRIN1, CCDC81, CCKBR, CD44, CD55, CFAP298, CHD5, CLDN7, DICER1, DNAJC4, DNAJC9, EPB41L1, FKBP1A,
FOXG1, GABRP, GAR1, HDAC6, HSPH1, IGHM, INVS, KIF18B, KLHL21, LYRM1, MNAT1, POLD4, PRB1, PTK2B, PTPRJ, REX1BD, RNF34, SMC1A, SYNGR3, UTP14A, WASHC3

Down-regulated or lower (36):
ABHD2, ADAM17, ADI1, AP1M2, APOA1, ARFRP1, ARID4B, AURKA, BCAP29, CCDC33, CCDC40, CCL19, CD164, CDC14B, CDC42, CEP164, CMPK1, CRTAP, CTRB2, CTSE, CTTN, F11R, FDFT1, GATA1, GMDS,
H2BC8, HNRNPH2, KAT8, MOG, MYO1F, NRSN2, OPLAH, OR10J1, RAP2A, SNTB2, TMEM106C

Gene set: CPC009 HCC515 6H-BRD-K58618158-10.0
